# CPC006 HT29 6H-BRD-A18763547-10.0

Organism: Homo sapiens
Source: Enrichr library LINCS L1000 Chem Pert
Set type: genes differentially expressed after treatment with a drug or compound
Resource: https://clue.io/

Up-regulated or higher (14):
ACTG1, APOE, ATF4, ATP2A3, CARMIL1, CCDC91, CCL25, CNOT8, DSG2, FRMPD1, HCCS, PREPL, PTGES, TRIM13

Down-regulated or lower (3):
- GFPT1 (glutamine--fructose-6-phosphate transaminase 1)
- ACYP2 (acylphosphatase 2)
- TRIB3 (tribbles pseudokinase 3)
